LATS2
Homo sapiens, Harmonizome dataset LINCS L1000 CMAP CRISPR Knockout Consensus Signatures

large tumor suppressor kinase 2. This gene encodes a serine/threonine protein kinase belonging to the LATS tumor suppressor family. The protein localizes to centrosomes during interphase, and early and late metaphase. It interacts with the centrosomal proteins aurora-A and ajuba and is required for accumulation of gamma-tubulin and spindle formation at the onset of mitosis. It also interacts with a negative regulator of p53 and may function in a positive feedback loop with p53 that responds to cytoskeleton damage. Additionally, it can function as a co-repressor of androgen-responsive gene expression. [provided by RefSeq, Jul 2008] (NCBI Entrez Gene Database, 26524)

Link: https://ncbi.nlm.nih.gov/gene/26524
Set type: gene perturbation
Association: gene-gene associations by differential expression of gene A following perturbation of gene B
Measurement: gene expression by L1000 assay

Increased expression (250):
HOPX, MALL, LSM5, ASS1, MAP7, ARHGAP29, HSPA1A, NVL, CCNA2, KLK10, GUSBP3, KRT18, IFI27, SEL1L3, TTC39A, PMAIP1, GPRC5A, S100A10, CRABP2, RGCC, CXADR, CITED2, NKX2-1, KLK5, CYP2B6,
TXN, IL18, CNIH4, SLC1A1, DHCR24, AQP3, GADD45A, KLK7, RHOF, TM4SF1, GAB2, AREG, CYB5A, ISG20, PLS3, CKS2, XIC, CDKN1A, RPS27L, NAT1, KRT8, TFPI2, PAPSS2, DNAJC12, SLC27A2,
SFTPB, PAEP, MYO6, TXNDC9, CEMIP, CHAC1, CST6, PCNA, SERPINB2, ABLIM1, KLF6, MYO1B, SLC7A11, PHLDA2, CEACAM6, PCLAF, KRT20, STK17A, SCNN1A, FKBP11, ALOX15B, CRK, MCL1, TENT5A, MRPS2,
SLC75A1, CCN2, ATP8B1, IRF7, CGRRF1, SERPINB1, PODXL, VAMP8, RHCG, CD55, NNMT, CLDND1, ARHGEF10, CEACAM5, HTATIP2, CRCT1, SLC30A1, EFNA1, ANKS1B, SLC34A2, ISG15, CGA, EPHA2, CTH, TRIM16,
ZBED2, MSMO1, CCND2, AKAP12, ELANE, RFTN1, SFTPD, DSG1, SCEL, UBE2L6, JPT1, KLK6, DUSP5, FLRT3, CDA, EZR, PHACTR2, VAMP5, SWAP70, AKAP17A, NPIPB3, F2RL1, EPHX3, FOLR1, NOTCH2NLA,
GATA6, ME1, EGR1, MED6, SFTPC, PLAAT3, MIR22HG, SPINK5, ETS2, PPP1R16B, E2F2, AMOTL2, DMTF1, MPO, TIGAR, SNRPD2, PFDN4, CASP7, PDLIM2, RPL36, ATF3, CERS2, ELOB, ZMAT3, SGPP1,
IER5, PRG2, BIK, ECHDC3, WDR26, DSP, EDF1, KDM6A, ZNF430, MRPS12, CLNS1A, PTP4A1, PRSS3, HMOX1, BICD2, SPRR2B, DEGS1, RBPMS, PAWR, RAB3GAP2, CXCL2, CLTB, CD46, CDK7, AEBP1,
YIPF5, PYCARD, ODC1, CEACAM1, LBH, CHMP5, TGFBR2, HMGB3, LRRC37A3, AOPEP, DHCR7, NRBF2, RPS26, SEC61B, NR4A2, EREG, RPS6KA2, STX3, SAMD9, AKIRIN1, RAB11FIP1, GCH1, HACD3, IFIT3, SF3B5,
GINS4, FYN, PPID, BTG3, ECM1, RIT1, HBEGF, OPN3, TOR4A, RPS17, HSPA5, PERP, PDZK1IP1, ADGRG6, RBM34, NXN, POLG2, TRIM22, ECPAS, MRPS30, LPCAT1, SCGB1D2, AZU1, C1orf116, H2BC5,
RAB1A, OASL, IL32, FERMT1, ZG16, MRPL18, DSTN, NPM1, MXD4, HPS5, HMOX2, ASNS, PPL, KDR, PKP2, SSR4, MRPL13, AKAP8L, DNAJA1, INPP4B, ATP6V0E1, RET, TAGLN, ADCY9, ZNHIT3

Decreased expression (249):
SFRP1, LYZ, LTF, DLK1, PLBD1, HNMT, MMP7, CYP1B1, PDZRN3, G0S2, TNC, RTN1, FGL2, MGP, SRC, SDC2, MAGEA3, LGR5, ROBO1, PROM1, SYNM, GABRP, IGFBP5, NIBAN1, DPYD,
CHRDL1, ACKR3, MYBPC1, PENK, F3, PLPP3, SOBP, GPC3, PRAME, PLCB1, SEMA3C, GPNMB, MLF1, TMT1A, KYNU, SERPINA1, HEY1, CPVL, RPS4Y1, ANPEP, PEG3, A2M, TRIB2, SERPINF1, GUCY1A1,
EPAS1, C2CD5, CPQ, ZW10, SIDT2, ALDH1A2, PRKAR2B, PIK3R1, ZIC1, IQGAP2, GRB7, SOX9, CCR1, COL15A1, SERPINA3, AKR1C3, F5, C5AR1, DDR2, WNT5A, CLEC7A, CDC20, FGR, F13A1, TCN1,
PDLIM3, IL1R1, PBX1, CYP27A1, CD36, SUB1, PDLIM4, MEIS2, BBOF1, PTN, CADPS2, S100A8, FHL1, COLEC12, CX3CL1, PPP1R1A, LDLRAD4, SLC25A13, PLTP, ZNF423, COL21A1, CD74, CCNB1, ACP5, NTRK2,
SLC2A10, RARRES1, SRPX, BIRC2, ATP2A2, DMD, ALOX5, DPT, PGAP3, ACTG2, MAGEA12, PER2, APOD, FCN1, ENO2, XYLT1, PLOD2, NDN, AKR1C2, DIP2C, ZNF331, CD14, NDRG2, CLEC4A, SCRG1,
MMP1, MSX1, ANO1, UCP2, NRCAM, TRPS1, BMPR1A, COL1A2, CDKN2C, CYBB, CNN3, ALDH2, NAP1L3, DYNC1I1, LAMA4, KANK2, FOXG1, FXYD6, CKAP4, GPRC5B, GSDME, SMARCA2, HDAC4, NLGN4X, CSRP2,
LGALS3BP, CRISP3, GAS1, SORBS1, FXYD3, PNMA8A, CHI3L1, BEX1, CSRP3, GNAS, RCBTB2, NUPR1, HES1, ZMIZ1, CST3, MANSC1, AQP9, PRKCB, MFHAS1, IDH2, RGS4, LMO2, FGFR3, CDO1, PDGFRA,
TGFBI, LRP1, TPPP3, CNN1, ASPH, CD300A, FBLN1, PRRX1, ID4, PIK3IP1, MS4A4A, MAFB, RNF130, ITGAM, UAP1, NPL, STEAP1, CAMK2N1, CHI3L2, NUCKS1, CFI, ATP6V0E2, HSPB7, ECM2, SNX10,
LPAR6, PLEKHA5, QKI, CD209, TNFAIP2, EPHA3, S100B, EFNB3, GLIPR1, CD163, MS4A6A, DRC9, PLAT, NKX3-1, MYOC, KLF9, OGN, BTBD3, KCNN4, CCR5, EFHD2, SSX2IP, PCOLCE, VPS13B, GLUD1,
VCAM1, AK4, TIMM9, HLA-DMB, WFS1, GLUL, GPRASP1, ICMT, CCP110, RTN3, ENPP4, ACTN1, MAN1C1, NCF2, KLHDC3, PKIA, ALDH9A1, POSTN, TMX4, EFHC2, PID1, HAT1, DPY19L2P2, SPARCL1
